Organism: Mus musculus
Source: Enrichr library RummaGEO DrugPerturbations 2025
Set type: genes differentially expressed after treatment with a drug or compound
Resource: https://rummageo.com/

Up-regulated or higher (828):
Selenop, Itgb5, Unc93b1, Shroom1, Lgals1, Jup, Pnpla7, Vat1l, Hdac9, Flrt3, Adam17, Mtch2, Samd14, St6gal1, Anxa3, Slc35f6, Slpi, Emilin1, Fmnl1, Mycbp2, Ptgs1, Tjp1, Slc19a2, Myadm, Sesn2,
Pafah2, Itsn1, Atp2b4, Arhgap9, Shank3, Coro1a, Smad6, Slc26a1, Tbc1d2b, Tmem132a, Sptlc2, Itga3, Actr3b, Pdrg1, Gpkow, Mamdc2, Lcn2, Hsd17b11, Cftr, Amotl1, Cnrip1, Lipa, Dhh, Thy1, Lcp2,
Nalf1, Elovl7, Creb3l2, Emp1, Evi2a, Mkrn1, Gck, Soat1, Prps2, Tsen34, Lef1, Trim16, Barx2, Tarm1, Rhoj, Retreg3, Zfp462, Atp8b4, Flt1, Tfe3, Ephb2, Atp7b, Map4k4, Tmem176a, Mgst2,
Thbs3, Gramd1c, Tshz2, Trpv2, Camk2d, Cd2ap, Adgre1, Mgat4a, Dtx3l, Kcna3, Notch3, Capn2, Spint1, Rnf10, Ccdc92, Il13ra1, Snx10, Mxd4, Vsig10, Fmnl2, Il2ra, Ikzf2, Tlr8, Nqo2, Itgal,
Glg1, Fndc3b, Nfkb1, Slc2a9, Gabarapl1, Lrp5, Pigf, Atp2a2, Mgmt, Dglucy, Pald1, Maoa, Anxa6, Nhsl3, Slc35b4, Ecm1, Cdkn1a, Id3, Impdh1, Ercc5, Sh3bp5, Smim30, Arhgef11, Kremen1, S100a10,
Stat3, Pcyt1b, Hkdc1, Rbfox2, Fam234a, Add1, Evi5, Dram1, Dock4, Cntnap1, Crispld2, Tcp11l1, Camk1d, Slc38a12, Atp6v1g1, Itpripl1, Mindy3, Sh2b2, Lix1, Psrc1, Rhog, Kifap3, Mfge8, Alox5, Htr1b,
Tspan13, Prdx1, Magi3, Nsf, Oosp1, Bin1, Tbc1d4, Raph1, Map7d1, Capn5, Gpam, Itgb3, Ebpl, Emilin2, Cttnbp2nl, Rwdd1, Fkbp1a, Syt11, Plcb2, Shisa5, Smim14, Myo1f, Ift57, Ctnnd1, Col4a2,
Nckap1, Tpd52, Lmo7, Fnbp1l, Glrx, Ttc21b, Ctnna2, Saraf, Ptpru, Clec5a, Thsd1, Myo1g, Surf4, Olr1, S1pr1, Ube2h, Ccr10, Cd53, Elmo1, Vim, Lmna, Ptgfrn, Ctsd, Col18a1, Ttbk2,
Zfp217, Eif2d, Ctsz, Tulp4, Itgae, Extl3, Hacd4, Cdk18, Pigk, Tmem71, Nrp1, Zfp385a, Pecam1, Pglyrp1, Tfec, Slc39a11, Sh3kbp1, Dspp, Ppard, Dock10, Selplg, Sesn3, Msn, Grk3, Enah,
Itgb4, Chl1, Lpxn, Ano3, Btla, Slc37a3, Tmed10, Tmem51, Rnf149, Parp8, Card6, Nol4, Rab31, Ei24, Stx11, Ttc21a, Cobll1, Pcdh1, Rgs19, Stab1, Glipr1, Gpr160, Itga2b, Sema4c, Dmxl2,
Sack1g, Itm2b, Prss57, Fermt2, Snx4, Ccng2, Retreg1, Ywhaq, Parp14, Fut8, Cldn15, Cd81, Slc35d1, Acvr1b, Susd3, Dedd2, Ptp4a3, Cask, Atp6v0a1, Tmem154, Akna, Ptk2, Sting1, Gtsf1l, S100a9,
Fxyd5, Lgmn, Khsrp, Socs2, B3gnt3, Frzb, Npc2, Mmp12, Ypel3, Igsf8, C1s1, Pde8a, Dmkn, Arpc3, Laptm4b, Tmem40, Galnt6, Ids, Oaf, Mcf2, Ctsa, Crlf3, Rnf150, Cradd, Thsd7a,
Plp2, Pik3c2a, Ccng1, Isg20, Rnasel, Tmem185a, Nfil3, Osm, Ahcyl2, Disp2, P2ry14, Cd82, Gng2, Map2k4, Wwc2, Erap1, Tmem215, Syngap1, Prag1, Me1, Pik3ap1, Slc16a4, Gngt2, Diaph2, B4galt5,
Zbtb7b, Rassf3, Etv5, Plekhh3, Gfi1, Mpo, Ston1, Atoh8, Tenm3, Klrg2, Arfgef3, Atp2c1, Rab11fip4, Exoc4, Sapcd1, Clip3, Cast, Cd33, Dlk1, Dlx3, Ncf1, Gata2, Fhip1a, Cd200r1, Mdm2,
Tnc, Ccn3, Rel, Rps6ka3, Prkd2, Man1c1, Map3k3, Aqp9, Icos, Hspa5, Arid5b, HLA-DOA, Endod1, Cemip2, Cd276, Acvr1, Plxnb2, Map7d2, Bcat1, Mlec, Pstpip2, Nhsl1, Niban2, Plk2, Nxpe3,
Dnajc10, Pgap2, Id2, Gsdmd, Gpat3, Ttc19, Pik3cg, Rhod, Nkx3-1, Cd63, Gns, Il6, Map4, Antxr1, Klhl3, Inka2, Abhd2, Rsu1, Itm2a, Il18rap, Tnks2, Itgam, Pld4, Tie1, Slc39a8,
S100a6, Ass1, Selenon, Lrrc1, Eeig1, Tbc1d2, Pim2, Dap, Cpq, Ube2l6, Dgat2, Tnfrsf10b, P2rx7, Abr, Snx2, Fgd2, Irag1, Spns3, Luzp1, Ctnna1, Tmem135, Prr13, Lrrc27, Il12a, Slc44a2,
Aim2, Itga4, Cox6b2, Eeig2, Trim26, Epb41l4b, Tmem268, Ift46, Rbms2, Naga, Hsd3b7, Cxcr2, Bspry, Prune2, Arhgap27, Phlda3, Idh1, Itgb2, Hpse, Ifngr2, Sdf2l1, Chd3, Ap3b1, Cpa3, Cd9,
Trem1, Sim2, Ttyh3, Slc66a3, Rbpms, Gnptab, Spire1, Myo6, Ehd2, Tmsb10, Sh3bgrl2, Inhba, Pls3, Plaur, Add3, Chn2, Mmp19, Cd52, Erg, Eda2r, Pigz, Gzmb, Fam174b, Lcp1, Kcne3,
Ift122, Slc52a3, Dgka, Abhd6, Ptges, HLA-DOB, Pi16, Acta2, Ect2l, Itm2c, Laptm5, Anxa1, Stn1, Vamp5, Papss2, Sec16b, Irf8, Plxnc1, Procr, Lin28a, Asah2, Adam8, Smad9, Lamtor3, Zswim4,
Spns2, Lpcat2, Ap2a1, Pld3, F11r, Camsap2, Jak2, Por, Cep170b, IFI27L2, Gli3, Slc15a3, Inpp4a, Epsti1, Bltp3b, Slc25a12, Elmo2, Zfp287, Agap2, Lrch3, Tnfaip1, Specc1, Fut7, Abcb1b, Frmd4a,
Il6st, Tcf19, Ankrd44, Bcl11b, Scpep1, Spring1, Ctsw, Gnaq, Amigo2, Bcl2l1, Ric1, Alox5ap, Myl12b, Hdc, Maged1, Spata13, Sfmbt1, Asah1, Acy1, Rhbdf2, Abcg2, Clec4d, Ano10, Selp, Bst2,
Il15, Rigi, Nkg7, Degs1, Dio2, Blcap, Ablim1, Atrnl1, Mospd2, Esyt1, Perp, Dse, St14, Il2rg, Cish, Cep85l, Col4a1, Polk, Tlr7, Snx24, Map3k20, Slc3a2, Rubcn, Sytl3, Nxpe4,
Ckb, Gsap, Mmp13, Ggta1, Psap, Arid5a, Tmem43, Cd48, Mroh1, Mpzl1, Pygb, Runx1, Itgb7, Tcf24, Qsox1, Ckap4, Clstn1, Gask1b, Armcx2, Lif, B3gnt7, Pim1, Zmat3, Pdlim5, Npl,
Fn1, Tnfrsf18, Tbrg1, Cyp11a1, Tnfaip8l2, Rasl11a, Csf2rb, Aen, Rcan3, Ggct, Tcn2, Stxbp1, Sltm, Pglyrp2, Nfam1, Bmp2k, Tspan31, Gfi1b, Rnase4, Traf4, S100a4, Plxdc2, Stim2, Gpsm3, Usp40,
Rab5b, Abhd4, Sparc, Cmtm8, Nucb1, Rassf9, Ccr4, Skil, Tmem109, Glb1, Zfp365, Plxnb1, Slc44a1, Xdh, Zfp516, Add2, C1qtnf6, Cers4, Fam222b, Arl6ip5, Mocos, Kdm7a, Egln3, Txndc16, Ak1,
Cd5, Calr, Micall2, Ebp, Tbx21, Arl8b, Vsir, Pde4d, Slc30a4, Wdr72, Mpp1, Akr1a1, Sft2d2, Hk3, Pbxip1, Tmem150b, Dcxr, Lyset, Tmed8, Abi2, Stx3, Tpm4, F2rl1, Rcsd1, Hsp90b1,
Trio, Gapt, Hopx, B4galnt3, Cldn1, Scube3, Pdia6, Kif1c, Ccr3, Rab20, Spint2, Spp1, Dennd11, Acvrl1, Ift80, Trh, Atf6, Ezh1, Capg, Serpine2, Kank3, Gnai2, Taf4b, Pik3c2b, Chrnb1,
Cd68, Polg2, Mtus1, Ssh2, Hgf, Abcc3, Creb3, Nog, Slc6a4, Ptms, Nt5e, Gm2a, Tmx4, Adgrg3, Adam9, Nlrx1, Mettl27, Cdc42bpb, Ctsl, Sfmbt2, Rab19, Napsa, Orai3, Adora2b, Myo15b,
Sgk3, Slc39a6, Gnpda1, Themis2, Cda, Ermp1, Milr1, Orai1, Mdfi, Gbx1, Cd84, Pou6f1, Tab2, Icam1, Mllt6, Ccl28, Pdia3, Gcnt1, Arl11, Pdia4, Osbpl3, Fzr1, Fes, Adgrg6, Tmem243,
Cisd3, G6pc3, Galnt3, Parp3, Abcd2, Mmp8, Atp6ap1, Caskin2, Slc4a8, Septin10, Ptprj, Nek6, Atp1a1, Pcdha6, Parp12, Snap29, Apobr, Lbp, Tmtc2, Fnbp1, Tcf7l2, Mboat7, Padi4, Whrn, Sell,
Prrg4, Igfbp4, Cytip, Gcnt2, Gak, Il10ra, Plekhb2, Sec31a, Arhgef6, Epha2, Zfp521, Frrs1, Ston2, Mgst1, Lamc1, Cnn2, Tmem176b, Armcx4, Cebpe, S100a11, Ramp2, Atraid, Usp12, Tjp2, Sulf2,
Csgalnact1, Gclm, C3ar1, Amot, Fcgrt, Tpst1, Socs1, Sct, Tmem44, Ero1b, Lmbr1l, Rps6ka1, Ugdh, Layn, Cd34, Hand1, Cpne8, Epcip, Slc38a7, Hoatz, Tnfsf9, Pdpn, Bpnt1, Fzd4, Rpgrip1,
Mtf1, Fuca1, Irf5

Down-regulated or lower (518):
Aars1, Abcb6, Abcf2, Abhd8, Acadm, Acin1, Actl6a, Adgrl2, Aggf1, Agps, Ak2, Aldh1l2, Aldoa, Alg2, Alkbh5, Alyref, Amfr, Anapc5, Angpt1, Ankle1, Arl4a, Asns, Atf5, Atp1a3, Atp5f1a,
Atp5f1b, Atp5pf, Aurka, B4galt4, Bag1, Bag3, Bag6, Banf1, Bard1, Bcar3, Bcl2l13, Birc5, Bltp3a, Bms1, Bpifc, Brd7, Ca2, Cactin, Cad, Calml4, Cars1, Casp8ap2, Ccdc25, Ccdc34, Ccdc85c,
Ccnb1, Ccnb2, Cct4, Cct5, Cdc20, Cdc25a, Cdc37, Cdc42ep3, Cdc45, Cdc5l, Cdc6, Cdca3, Cdca7, Cdh3, Cdk1, Cdk10, Cdk16, Cdt1, Cdv3, Celsr2, Cenpa, Cenpx, Cercam, Chaf1a, Chaf1b,
Chchd10, Chchd3, Chsy1, Ciapin1, Ciz1, Clic4, Cln6, Clspn, Cnot10, Cops3, Cox5b, Cpsf4, Csk, Csnk1g2, Csnk2a2, Csnk2b, Ctcf, Ctdsp1, Ctdspl, Cxcr4, Cyc1, Dcaf15, Dcp2, Ddx21, Ddx28,
Ddx51, Dhx33, Diras2, Dnajc11, Dnajc21, Dnmt1, Dpf2, Dut, Dxo, E2f8, Ecd, Ecsit, Ednra, Eif1ad, Eif2b3, Eif2b4, Eif3b, Eif3d, Eif3f, Eif4a3, Eif4ebp1, Eif6, Enoph1, Epha3, Eprs1,
Exosc3, Exosc8, Extl1, F13a1, F2rl3, Fbxo7, Fem1a, Fen1, Fgd1, Fgd4, Fgf3, Fip1l1, Fkbp4, Foxp1, Frmpd1, Ftsj3, Fzd5, Galc, Galk1, Garem1, Gars1, Gid4, Gmpr, Gnas, Gnl2,
Gpd1l, Gpx4, Grhpr, Grwd1, Gsn, Gspt1, Gtf3c4, Gypc, Hars1, Haspin, Hat1, Haus5, Haus7, Hax1, Hdgf, Herpud1, Hes6, Higd1a, Hjurp, Hnf4a, Hnrnpul2, Homer2, Hook2, Hp1bp3, Hrob,
Hsd17b10, Hspa14, Hspa9, Iah1, Iars1, Idh2, Idh3g, Ifrd2, Igf2r, Ikzf1, Ilf3, Ilk, Ilkap, Impdh2, Incenp, Iqgap2, Irs1, Irs2, Isg20l2, Jade1, Jag1, Jarid2, Jmjd6, Jpt1, Kcnn4,
Kdm1a, Kdm2b, Kdm4b, Khdrbs3, Khsrp, KIAA0930, Kif15, Kif23, Kif26b, Kit, Klhl21, Knl1, Kpnb1, Kti12, Larp1, Ldha, Lemd2, Lgals9, Lig1, Lmnb2, Lonp1, Lonrf3, Lpar1, Lratd1, Lrfn4,
Lrpprc, Lsm2, Lsm4, Ltbp1, Lyar, Macroh2a2, Mad2l1, Maea, Map2k7, Mars1, Mars2, Mcm10, Mcm2, Mcm3, Mcm5, Mcm6, Mcm7, Mcrip2, Med22, Meis2, Mif, Mllt3, Mogs, Mrgbp, Mrpl12,
Mrpl14, Mrpl15, Mrpl49, Mrps26, Mrps28, Mrtfa, Mta1, Mta2, Mthfd1l, Mthfd2, Mtx2, Mybl2, Myo16, Myo1e, Nars1, Ncapd2, Ncapd3, Ncaph2, Ndc1, Ndufs7, Ndufs8, Nelfb, Nfix, Nfkb2, Ngfr,
Nhp2, Nmnat3, Noc2l, Nop14, Nop2, Npepl1, Sf1, Nrgn, Nsmf, Nsun2, Ntn4, Nup107, Nup160, Nup37, Nup50, Nup62, Nxt1, Oat, Odc1, Oip5, Opa3, Orc6, Osgep, Oxnad1, Pabpc4,
Pafah1b3, Pbk, pc, Pcbd1, Pcbp2, Pck2, Pdcd11, Pdk1, Pebp1, Pfkl, Pgk1, Pgp, Phb2, Phf10, Phf23, Pih1d1, Pik3r1, Pin1, Pkdcc, Pkm, Pkn2, Pkp4, Plk4, Plod1, Pola2,
Pold1, Pold2, Polr1b, Polr1c, Polr2e, Polr2m, POM121C, Ppan, Ppargc1b, Ppfia1, Ppif, Ppm1g, Ppp1ca, Ppp4c, Prelid2, Prim2, Prkab1, Prkca, Prmt5, Prmt7, Psat1, Psmb8, Psmc5, Psmd7, Psmd8,
Psme3ip1, Ptgr3, Ptov1, Ptpn11, Pwp1, Pxylp1, Pycr1, Qdpr, Qrich1, R3hcc1, Rab28, Rabl6, Rad23a, Rae1, Ralbp1, Rangap1, Rars1, Rasgrp2, Rassf7, Raver1, Rbm14, Rcc2, Reep5, Rerg, Rfc4,
Rheb, Rnaseh2b, Rnf144a, Rnf8, Rnpepl1, Rnps1, Rpl29, Rpl32, Rpl7a, Rprd1b, Rps19bp1, Rrm1, Rrp12, Rrp9, Rspo3, Rundc3b, Ruvbl1, Ruvbl2, Samd5, Sars1, Sart3, Sav1, Sbds, Sdad1, Septin11,
Serinc5, Sf3a1, Sf3a3, Sf3b4, Shmt2, Six1, Ska3, Slc16a12, Slc20a1, Slc25a1, Gda, Slc35b2, Slc43a1, Smarcb1, Smc2, Smc3, Smg7, Smpd3, Snapc2, Snrnp40, Snrpa, Spata24, Spc24, Sppl3, Spry1,
Srm, Srp68, Srsf4, Srsf5, Ssrp1, Ssx2ip, Stard7, Stat6, Stip1, Stoml2, Stub1, Suds3, Suv39h1, Syce2, Syngr1, Tacc3, Tada2b, Tap2, Tcf3, Tcp1, Tedc1, Tent5a, Tgfbi, Tgm2, Tgm3,
Thbs1, Thbs2, Timm13, Timm17b, Timm29, Timm50, Tinf2, Tipin, Tk1, Tkt, Tle3, Tle5, Tmem86a, Tnk2, Tomm40, Tomm5, Topbp1, Tpcn1, Tpi1, Trappc6a, Trim27, Trim28, Trmt10a, Tshz1, Tuba1b,
Tubb4a, Tubb4b, Txnrd1, Txnrd3, Uba2, Ube2j2, Ubl4a, Ubtf, Uhrf1, Unc119b, Uqcrq, Usf1, Usf2, Usp11, Usp36, Usp46, Usp48, Vars1, Vdac1, Vdac3, Vegfa, Vegfb, Vit, Vps4a, Wapl,
Wbp11, Wdhd1, Wdr18, Wdr43, Wdr5, Wdr82, Wdr90, Wrn, Xpot, Yars1, Ybx1, Ybx3, Zbtb17, Zc3h18, Zc3hc1, Zfp703, Zfp746, Zpr1

Set: GSE110178 5 V 7 TRANYLCYPROMINE MOUSE
Study: GSE110178
